TRAF7
Homo sapiens, CM4AI KOLF21J CRISPRi Gene Perturbation Atlas, Harmonizome

Up-regulated genes (278):
ABCA4, ACOT2, ACTL10, ADAM21, AFG2A, AIPL1, ANO9, APOH, ARFRP1, ARL5A, ARR3, ARRDC3, ASAH2, ASIC4, AWAT1, B4GALNT1, BAHD1, BMPR1A, BPIFB1, BRINP3, BTBD7, C16orf90, C1QL3, C2CD4D, C4orf54,
C8orf74, C9orf78, CABCOCO1, CALR3, CAPRIN1, CARD14, CARD6, CATSPERQ, CBLN1, CCDC78, CCL25, CD28, CD4, CD86, CEP20, CHEK1, CITED1, CKM, CLCF1, CLIP4, CLSTN2, COMMD6, COX6A2, CRYBA1, CSAG3,
CSE1L, CTDSPL2, CTNND2, CXCR5, CYP26A1, CYP2W1, CYP3A43, DAND5, DGAT1, DLK2, DNAH8, DNAJC28, DRD2, EBF4, ECM2, EFCAB9, EMP1, ENO1, ENTPD2, ERMN, FAF2, FBXO31, FDXACB1, FOXD4L5, FOXN4,
FXYD3, GALNT9, GARIN1A, GCNT3, GCSAML, GJD2, GLS2, GOLGA6L4, GOLGA8N, GPR22, GPRC5A, GSTM2, GUCD1, GUCY2D, H3-5, H3-7, H4C12, HLA-DMB, HLA-DQB1, HMGB1, HPR, HRG, HSP90AA1, HSPB9, IGFL3,
IMPG1, INSYN2B, IQSEC3, ITGB7, JCHAIN, JPT2, KANSL1, KCNJ2, KCNK16, KIAA1210, KLHL41, KRT17, LEP, LHX9, LINC02798, LNPK, LOC107986837, LOC124902436, LRRC63, LRRC71, LST1, LTBP2, LY6G6C, MAGEA11, MCM4,
MEGF9, MEIOSIN, MICAL3, MIP, MLF2, MRM2, MT2A, MYADML2, MYL11, NCAM2, NDRG1, NFE2, NFIX, NIM1K, NMNAT3, NOD2, NPIPA6, NPM1, NPNT, NUTM2D, NXPE2, OR1C1, OR52H1, OR5V1, ORM2,
OSTF1, OTOP2, P2RY13, PADI6, PALMD, PCDHGA12, PCDHGB1, PCP4L1, PDCD6, PENK, PGAM4, PGBDF, PGLYRP2, PGPEP1, PHF3, PHYHIPL, PLA2G4B, PLA2G4E, PLAC1, POGLUT1, POLR3K, POU3F3, POU4F1, POU4F2, PPP1R27,
PPP2R5D, PRAM1, PRG2, PRKCE, PRLH, PRLR, PROB1, PROSER2, PRR22, PRRT1B, PRRT4, PTP4A1, RAD51B, RAET1E, RBBP8NL, RBL1, RGS17, RHOT1, RUMY3, SCARB1, SCGB3A1, SCN2B, SCRN3, SCRT2, SCT,
SDR9C7, SELPLG, SERAC1, SERF1A, SERF1B, SERPINA10, SERPINB2, SHISA3, SHISA4, SIGLEC9, SLC13A5, SLC15A5, SLC25A36, SLC25A41, SLC25A45, SLC27A3, SLC2A5, SLC2A9, SLC38A3, SLC38A8, SLC46A2, SLC51B, SLC5A1, SLC6A12, SLC7A9,
SLN, SMCHD1, SMUG1, SMYD1, SNRNP40, SPAG6, SPINDOC, SPMIP1, SPX, SRM, STING1, TAF7L, TAF9B, TASOR, TCP11, TDRD9, TEX54, TEX9, TFEB, THPO, THYN1, TLDC2, TLR8, TMEM121, TMEM191B,
TMEM52, TMEM63A, TMEM82, TMIGD3, TMPRSS12, TPBGL, TPD52, TPM4, TRAPPC3L, TRIM36, TSKS, TSPAN1, TSPAN8, TTC36, TUBB8, UCP1, UGT3A1, UQCC1, VPS4A, WDR87, XKRX, ZC3H12C, ZDHHC9, ZIC4, ZNF436,
ZNF682, ZNF90, ZPBP
